PROZ
Homo sapiens, Harmonizome dataset LINCS L1000 CMAP CRISPR Knockout Consensus Signatures

protein Z, vitamin K-dependent plasma glycoprotein. This gene encodes a liver vitamin K-dependent glycoprotein that is synthesized in the liver and secreted into the plasma. The encoded protein plays a role in regulating blood coagulation by complexing with protein Z-dependent protease inhibitor to directly inhibit activated factor X at the phospholipid surface. Deficiencies in this protein are associated with an increased risk of ischemic arterial diseases and fetal loss. Mutations in this gene are the cause of protein Z deficiency. Alternate splicing results in multiple transcript variants. [provided by RefSeq, Jan 2012] (NCBI Entrez Gene Database, 8858)

Link: https://ncbi.nlm.nih.gov/gene/8858
Set type: gene perturbation
Association: gene-gene associations by differential expression of gene A following perturbation of gene B
Measurement: gene expression by L1000 assay

Increased expression (249):
BAMBI CXCL14 LGR5 CXCR4 CEACAM5 IFIT1 LGALS13 MAB21L2 PBX3 LRP4 MMP12 IFI44L BST2 LGALS4 IFI27 DUOX2 CEACAM1 LGALS3BP NPEPL1 MX1 PIP5K1B MLLT11 MEN1 ANXA3 TM4SF1
MAGEA12 DEFB1 UCP2 SDC2 SCG5 CHGB FABP1 HMG20B TGFA FERMT1 CXCL1 MARCKSL1 TNC LAMC2 CEMIP FCGBP TSPAN8 TUBB2B FABP7 S100A8 S100A9 EDN3 ISG15 BEX1 NCAM1
IFIT3 PLCB4 ZIC1 CNPY3 GNAS CDA RELN AHNAK2 DDR2 CXADR LSM5 CLTB SLC6A14 RPS4Y1 ACAT2 ATP10B SLC5A6 NEBL PRDX2 RND3 NSG1 HMGA1 COCH GGH CD320
MAGEA3 NME4 CRABP1 XAF1 LIPG PLS1 C1QBP KRT16 PMEPA1 RAB21 CYP3A5 MYCN PGF QPCT HSPH1 TMEM164 CFTR TUBA4A SLC7A1 OLFM4 SHB TIAM1 CXCL5 AHCY RBM47
SLC25A13 POLE2 EIF1AY PPA1 PYGB USP18 HERC5 RBM34 AOPEP PROM1 NEFM RTN2 PILRB IVNS1ABP CDHR1 IFI44 NPTX2 CDH17 GPX3 RNF128 TBX3 CD74 MMP1 HMGCR RANBP6
CRYAB CEP15 TOMM20 OAS3 PKM TLR4 CEACAM6 EPHB2 SOX9 AFF1 ACTN1 RCAN1 GPX2 SNX24 CADM1 GAP43 NOX1 TBC1D4 IMPDH2 TIMM13 KCTD14 VSNL1 NEFH CUX2 IFI6
SPRED2 OAS2 MX2 ZNF185 SLCO2A1 INA KLF4 LIMK2 ABCB1 RPS27L F2RL1 KRT20 SYBU ATP5F1D SLC39A4 RSAD2 LAMP3 TSEN2 CST1 MMP8 PLIN3 RPL36 HERC6 HSPA6 ZMYM2
ATIC FGG BAHCC1 CLCA2 PGLS BOP1 HEPH DCLRE1C PLGRKT LAMP5 KIF5C SORL1 SLC26A2 IRF7 TRIM2 SATB2 SLC26A3 S100A12 BCL2A1 CTSG FNDC3B RFX5 TXNDC9 ELOVL4 RNASE2
MAB21L1 ACAA2 FGFR1 CHSY1 SLCO4A1 LAMB3 MRPL12 OASL TAC1 CHEK1 CHD7 MRPL33 S100A7 UBQLN2 EEF1A2 RNF43 L1TD1 ARID4A LRRN3 TPM1 ID3 NRCAM FOSL2 KRT7 MAP2K2
GAD1 RRS1 LDLR PPP1CB LEF1 TSHR AGRN VLDLR NDRG4 NMU ABLIM1 EDNRB APBA2 GPA33 PPBP GALNT2 GOLGA8A CEACAM7 BID HIGD1A OAS1 DKK3 TGFBI AOC1

Decreased expression (250):
ADIRF GSTA1 AKR1C3 ALDH1A1 AHNAK TFPI2 ASS1 GAPDH TNFSF4 NOTCH2 MSMB DAPK1 FBN2 TFPI AKR1C1 MAP7 CLU MICAL2 PPP1R3C AKR1C2 MYRF CES1 NPR3 ABHD4 PRKACB
RGCC FBLN1 ARHGAP29 DENND2D RHOBTB3 AKAP12 PTGIS CD99 SLC27A3 DCN TXNIP EMX2 KLF10 CNTN1 SIRT3 BAX SCGB1A1 SVEP1 CD52 KRT19 HNRNPA0 HPGD SERPINI1 PLEKHA5 BEX3
ESR1 ANO1 DLST STEAP1 PIK3IP1 CDC42 TMEM47 DCLK1 VCAM1 CAV1 SERPINF1 GUCY1A1 NAV3 FST PDGFC MME CYB5R2 SHMT2 OSR2 PRF1 TNS3 MEIS2 PDP1 SYNE3 RAP2B
COBL CTSK MAOB DCUN1D4 CAPN2 CD2 SLC1A3 SRPX ALDH3A1 ADH1B PTN ELP5 SLIT2 DSE CX3CR1 SYNE1 ENPP2 GPR137B NIBAN1 SERPINB9 C2CD5 RAD23B U2AF1 ATP2B1 FMO1
TNFRSF21 ADGRG6 AP1S1 PLSCR4 DDIT4 RXRA CLDND1 FIS1 STK16 PPP1R1A PDGFD ECHDC3 PPM1A ENPEP KLHL24 EFNA1 CYP2B6 COL5A2 CLMN NUDT11 SCUBE2 UBE2H GZMK NKX3-1 EPHX1
DCHS1 C1R ELF3 BPHL GAS1 SERPINE2 AMIGO2 F13A1 SPON1 SYT1 ZFP36L1 COPS7A IGFBP2 FRY LHFPL6 SFRP4 FBP1 IL1R1 MMP14 EDNRA NBL1 FN1 LRRC15 RPS6KA2 FBLN5
NRN1 KLHDC2 RNPS1 RCAN2 CTSZ ENPP1 DUSP2 ZNF589 EGFL6 TACSTD2 CD34 ACO1 FOLH1B PDE9A AZGP1 SERTAD2 SPINT2 JAM3 IGF2BP3 ERH CGA UGDH GPC3 LRRC17 TAF15
GNG11 ANG REEP1 ETNK1 PPP1R13B PEG10 PTPRK NR1H3 ANXA6 CDK17 SIAH1 AEBP1 SH3TC1 MAGEB2 PHTF2 ECI2 PBX1 RUFY3 CLDN7 CD81 CLEC2B CHN1 IGFBP4 AK4 RAC1
FOLR1 TMEM176B HOXC6 TNKS2 MMP2 GLIPR1 ASPA OLFML2A COX7A1 GALNT14 TSPAN5 TRIM13 MED13L ITPR1 ARF6 NMT2 LPAR1 BMPR1B SLC4A4 CLEC3B PDXDC1 COL11A1 PTGDS RAB29 DRC9
CMTM6 PHACTR2 TMT1A KCNE4 PSMF1 ARPC5L ANKMY2 PGC MAP4K4 NHERF1 VAMP5 STX7 ABHD6 DIPK1A MAST4 TRPM4 WIPI2 CTDSP2 DOCK10 AGPAT2 PCDH9 CSRP3 KIF20A ANO3 NCALD
